Set: CRCGN013_HEPG2_24H:F07
Species: Homo sapiens
Database: Harmonizome dataset Carcinogenome Chemical Perturbation Carcinogenicity Signatures
Description: DMSO perturbation at 24 h in HEPG2 (Carcinogenome)
Set type: small molecule perturbation
Association: gene-small molecule perturbation associations by differential expression of gene following small molecule perturbation
Measurement: gene expression by L1000 assay

Increased expression (28):
LCN2, MLLT11, STIMATE, SSBP2, IKZF1, HLA-DMA, SUV39H1, SNAP25, E2F2, MOK, CYCS, DCUN1D4, HSPA1A, TBP, ADAM10, ALDOC, P4HTM, HLA-DRA, PPIC, CXCL2, CEBPD, ST3GAL5, DYRK3, LYN, UBQLN2,
TIMM17B, GPATCH8, CASP2

Decreased expression (31):
MAPK13, GNAS, CCNB1, SLC7A5, DNAJA3, TRIB3, PLK1, MAP4K4, C2CD5, ZDHHC6, IARS2, CNDP2, CDC25B, DERA, PCK2, EGF, ADI1, UBE3C, H1-5, HMGCS1, VDAC1, H2BC14, HMG20B, CASP7, ZNF586,
CCNK, STAT1, GSTA1, FAT1, RAB27B, HPCAL1
